CPC014 ASC 24H-ei-332-10.0
Homo sapiens, Enrichr library LINCS L1000 Chem Pert

Set type: genes differentially expressed after treatment with a drug or compound
Resource: https://clue.io/

Up-regulated or higher (53):
- AGRN (agrin)
- ALDH4A1 (aldehyde dehydrogenase 4 family member A1)
- ALPG (alkaline phosphatase, germ cell)
- ANXA2P1 (annexin A2 pseudogene 1)
- ANXA2P2 (annexin A2 pseudogene 2)
- APOE (apolipoprotein E)
- APRT (adenine phosphoribosyltransferase)
- ARHGEF12 (Rho guanine nucleotide exchange factor 12)
- ARHGEF17 (Rho guanine nucleotide exchange factor 17)
- ARL2BP (ARF like GTPase 2 binding protein)
- ATF7IP (activating transcription factor 7 interacting protein)
- ATXN2L (ataxin 2 like)
- BARX1 (BARX homeobox 1)
- BLK (BLK proto-oncogene, Src family tyrosine kinase)
- CAPN1 (calpain 1)
- CAPN10 (calpain 10)
- CCDC91 (coiled-coil domain containing 91)
- CD40 (CD40 molecule)
- CDK6 (cyclin dependent kinase 6)
- COMMD4 (COMM domain containing 4)
- COPS8 (COP9 signalosome subunit 8)
- CORO1A (coronin 1A)
- COX7A2 (cytochrome c oxidase subunit 7A2)
- COX7B (cytochrome c oxidase subunit 7B)
- CRK (CRK proto-oncogene, adaptor protein)
- CYP1A2 (cytochrome P450 family 1 subfamily A member 2)
- DNM1 (dynamin 1)
- FEZ2 (fasciculation and elongation protein zeta 2)
- FPR2 (formyl peptide receptor 2)
- GRIK1 (glutamate ionotropic receptor kainate type subunit 1)
- H4C4 (H4 clustered histone 4)
- ICAM3 (intercellular adhesion molecule 3)
- IDH3B (isocitrate dehydrogenase (NAD(+)) 3 non-catalytic subunit beta)
- IL17RC (interleukin 17 receptor C)
- ITSN1 (intersectin 1)
- NAV2 (neuron navigator 2)
- NPR2 (natriuretic peptide receptor 2)
- NPTN (neuroplastin)
- NQO2 (N-ribosyldihydronicotinamide:quinone dehydrogenase 2)
- NRSN2 (neurensin 2)
- PAK4 (p21 (RAC1) activated kinase 4)
- PKP3 (plakophilin 3)
- PMM2 (phosphomannomutase 2)
- PPFIBP2 (PPFIB scaffold protein 2)
- PPWD1 (peptidylprolyl isomerase domain and WD repeat containing 1)
- PTPRF (protein tyrosine phosphatase receptor type F)
- RGS10 (regulator of G protein signaling 10)
- SMC1A (structural maintenance of chromosomes 1A)
- UCP3 (uncoupling protein 3)
- ZNF148 (zinc finger protein 148)
- ZNF821 (zinc finger protein 821)
- ZNF83 (zinc finger protein 83)
- ZWILCH (zwilch kinetochore protein)

Down-regulated or lower (65):
ADCY2, ANKRA2, ASB4, ASMTL, ASPN, ATOX1, ATP6V0E1, BAD, BOP1, C1QBP, CCHCR1, CCNB2, CENPC, CHD3, CLCNKB, CLDN7, CNIH1, COL18A1, COLGALT2, DHDDS, DOCK6, DVL1, ELK4, EML3, EPS8L2,
ERAL1, FBXL12, FLJ42627, GADD45B, GHR, GRID2, GRN, GYPA, HAO2, HNRNPL, HS3ST3A1, HTR3A, IPO7, KIR2DS5, MYL9, NRG1, PAX4, PDGFRA, PLCE1, PTN, PTPN21, RBM15B, SATB1, SEC63, SNCA,
TAF4, TANK, WASHC3, ZNF783, ZNF787, ZNF79, ZNHIT2, ZNHIT3, ZNHIT6, ZPBP, ZRSR2, ZSCAN12, ZSCAN16, ZYX, ZZEF1
